Organism: Homo sapiens
Source: Harmonizome dataset Tahoe Therapeutics Tahoe 100M Perturbation Atlas
Set type: drug perturbation
Association: gene-drug perturbation associations by differential expression of gene following drug perturbation
Measurement: gene expression by RNA-seq

Increased expression (100):
- EGFR (epidermal growth factor receptor)
- LAMC2 (laminin subunit gamma 2)
- UBC (ubiquitin C)
- LMO7 (LIM domain 7)
- TOP1 (DNA topoisomerase I)
- CES1 (carboxylesterase 1)
- PTPRM (protein tyrosine phosphatase receptor type M)
- ANKRD10 (ankyrin repeat domain 10)
- MCL1 (MCL1 apoptosis regulator, BCL2 family member)
- MYH9 (myosin heavy chain 9)
- ITGB1 (integrin subunit beta 1)
- SLTM (SAFB like transcription modulator)
- DSCAM (DS cell adhesion molecule)
- ASPH (aspartate beta-hydroxylase)
- EEF1A1 (eukaryotic translation elongation factor 1 alpha 1)
- GCLC (glutamate-cysteine ligase catalytic subunit)
- SOD2 (superoxide dismutase 2)
- ARRDC3 (arrestin domain containing 3)
- HNRNPU (heterogeneous nuclear ribonucleoprotein U)
- RPL3 (ribosomal protein L3)
- NAMPT (nicotinamide phosphoribosyltransferase)
- TXNRD1 (thioredoxin reductase 1)
- TBC1D22A (TBC1 domain family member 22A)
- GSK3B (glycogen synthase kinase 3 beta)
- CYP24A1 (cytochrome P450 family 24 subfamily A member 1)
- ARGLU1 (arginine and glutamate rich 1)
- AKAP13 (A-kinase anchoring protein 13)
- MACF1 (microtubule actin crosslinking factor 1)
- PLEC (plectin)
- LAMB3 (laminin subunit beta 3)
- ANKRD11 (ankyrin repeat domain 11)
- PPP1R15A (protein phosphatase 1 regulatory subunit 15A)
- HIVEP2 (HIVEP zinc finger 2)
- DSPP (dentin sialophosphoprotein)
- GRB10 (growth factor receptor bound protein 10)
- SAMD4A (sterile alpha motif domain containing 4A)
- ITGA2 (integrin subunit alpha 2)
- GLS2 (glutaminase 2)
- DOCK5 (dedicator of cytokinesis 5)
- LDHA (lactate dehydrogenase A)
- ACTR3 (actin related protein 3)
- PGK1 (phosphoglycerate kinase 1)
- ANXA5 (annexin A5)
- DYNC1H1 (dynein cytoplasmic 1 heavy chain 1)
- NFKBIA (NFKB inhibitor alpha)
- OSMR (oncostatin M receptor)
- RUNX1 (RUNX family transcription factor 1)
- DDX5 (DEAD-box helicase 5)
- CTTN (cortactin)
- TMTC2 (transmembrane O-mannosyltransferase targeting cadherins 2)
- MAP4K4 (mitogen-activated protein kinase kinase kinase kinase 4)
- AGAP1 (ArfGAP with GTPase domain, ankyrin repeat and PH domain 1)
- GPRC5A (G protein-coupled receptor class C group 5 member A)
- CNOT1 (CCR4-NOT transcription complex subunit 1)
- CTNNA1 (catenin alpha 1)
- KCNMA1 (potassium calcium-activated channel subfamily M alpha 1)
- HUWE1 (HECT, UBA and WWE domain containing E3 ubiquitin protein ligase 1)
- RPL4 (ribosomal protein L4)
- SMAD3 (SMAD family member 3)
- MYO5B (myosin VB)
- ELL2 (elongation factor for RNA polymerase II 2)
- EFNA5 (ephrin A5)
- BCAR3 (BCAR3 adaptor protein, NSP family member)
- THSD4 (thrombospondin type 1 domain containing 4)
- FAT1 (FAT atypical cadherin 1)
- USP34 (ubiquitin specific peptidase 34)
- KANSL1 (KAT8 regulatory NSL complex subunit 1)
- LGALS12 (galectin 12)
- PDLIM5 (PDZ and LIM domain 5)
- PDE4D (phosphodiesterase 4D)
- SHANK2 (SH3 and multiple ankyrin repeat domains 2)
- HERC4 (HECT and RLD domain containing E3 ubiquitin protein ligase 4)
- ROBO1 (roundabout guidance receptor 1)
- ADAM9 (ADAM metallopeptidase domain 9)
- PTEN (phosphatase and tensin homolog)
- SMG1 (SMG1 nonsense mediated mRNA decay associated PI3K related kinase)
- ENO1 (enolase 1)
- DENND4A (DENN domain containing 4A)
- ATP13A3 (ATPase 13A3)
- STAT1 (signal transducer and activator of transcription 1)
- MSN (moesin)
- LRRFIP1 (LRR binding FLII interacting protein 1)
- RABGEF1 (RAB guanine nucleotide exchange factor 1)
- ANO6 (anoctamin 6)
- CSDE1 (cold shock domain containing E1)
- TES (testin LIM domain protein)
- EIF4A2 (eukaryotic translation initiation factor 4A2)
- EIF4B (eukaryotic translation initiation factor 4B)
- APP (amyloid beta precursor protein)
- HAPSTR1 (HUWE1 associated protein modifying stress responses)
- PITPNC1 (phosphatidylinositol transfer protein cytoplasmic 1)
- ADAM17 (ADAM metallopeptidase domain 17)
- NCKAP1 (NCK associated protein 1)
- ZFAND6 (zinc finger AN1-type containing 6)
- APLP2 (amyloid beta precursor like protein 2)
- CCNL1 (cyclin L1)
- LRBA (LPS responsive beige-like anchor protein)
- CTNND1 (catenin delta 1)
- PPP6R3 (protein phosphatase 6 regulatory subunit 3)
- PPFIA1 (PPFI scaffold protein A1)

Decreased expression (100):
GAPDH ERO1A HSP90B1 MT2A TMSB10 NDRG1 PTMA FTL TPT1 RPL35A S100A10 PABPC1 P4HA1 FAM13A BTG1 RPLP1 RPL12 RPLP0 RPS8 CSTB IER3 STC1 ANKRD37 RPS6 FTH1
MT1X SEC61G CD163L1 RPS25 EIF1 CALM1 CCNI HILPDA VDAC1 PDE8A COXFA4L3 SLC25A37 S100P MXI1 RPS19 RPS24 RPL34 RPL36A RPS21 GM2A PNRC1 HMGA1 HSP90AA1 PHLDA1 RPL37A
CST3 RPS23 ATF4 YY1 RPL19 GSTP1 S100A9 HLA-B AGR2 GNAS H1-0 AKR1C1 RPL8 CAV1 PDIA3 EGR1 LOC102724023 RPL9 ASTN2 RPL32 RPL36 RPS20 SERF2 NIPBL UBE2B
POLR2A ACTG1 H3-3B RPL23 RPS14 SRP54 RPLP2 UQCRB LOC112694756 MLF1 RPL18 SEC24A TBCA RPL11 KLHL24 SLC25A5 RPS27A IRF1 IGFBP3 FOSB ZMYND8 ATP5MG RPL5 ADM KPNB1

Set: Fenofibrate_NCI-H1573
Fenofibrate perturbation in NCI-H1573 cell line (Tahoe Therapeutics)
